CPC013 HCC515 6H-sew 05685-10.0
Homo sapiens, Enrichr library LINCS L1000 Chem Pert

Set type: genes differentially expressed after treatment with a drug or compound
Resource: https://clue.io/

Up-regulated or higher (60):
FOXC2, LAMP2, DDX19A, AGXT, CDC14A, JUN, PTGDR, SEC63, CDK5RAP3, ADGRG1, ITGA5, HTR3A, DNAJC6, LOC100499177, HOXA10, ITFG2, INF2, ADSL, LRPAP1, IFNW1, CEP72, XK, KRT31, PMS2P5, CD44,
ME2, TGM2, MBNL1, CD7, DCAF8, OCM2, LOX, NPEPL1, OAZ2, FAM234B, COCH, KIF22, ALDH6A1, APEH, DBH, ITGA6, NOTCH2, LIMCH1, ASB4, LOC100170939, CASP6, L1TD1, REEP4, DNMT3A, DICER1,
HNRNPA3, ATG12, RB1, DDX31, L1CAM, PKLR, MACF1, AQP9, PTPN22, NPR1

Down-regulated or lower (40):
- NMT1 (N-myristoyltransferase 1)
- ENO1 (enolase 1)
- ASMT (acetylserotonin O-methyltransferase)
- HLA-DRA (major histocompatibility complex, class II, DR alpha)
- FKBP4 (FKBP prolyl isomerase 4)
- CBL (Cbl proto-oncogene)
- ETS2 (ETS proto-oncogene 2, transcription factor)
- COPS8 (COP9 signalosome subunit 8)
- CASP2 (caspase 2)
- KNOP1 (lysine rich nucleolar protein 1)
- TMEM230 (transmembrane protein 230)
- ANKRA2 (ankyrin repeat family A member 2)
- MIF (macrophage migration inhibitory factor)
- IFNGR1 (interferon gamma receptor 1)
- RPA2 (replication protein A2)
- FOS (Fos proto-oncogene, AP-1 transcription factor subunit)
- HEG1 (heart development protein with EGF like domains 1)
- TAF6 (TATA-box binding protein associated factor 6)
- DPY19L2P2 (DPY19L2 pseudogene 2)
- NPAS2 (neuronal PAS domain protein 2)
- NT5C (5', 3'-nucleotidase, cytosolic)
- CACNB1 (calcium voltage-gated channel auxiliary subunit beta 1)
- C6orf62 (chromosome 6 open reading frame 62)
- ARFGAP1 (ARF GTPase activating protein 1)
- DPT (dermatopontin)
- GNG5 (G protein subunit gamma 5)
- H3C12 (H3 clustered histone 12)
- CELA3A (chymotrypsin like elastase 3A)
- CHMP6 (charged multivesicular body protein 6)
- CDC14B (cell division cycle 14B)
- APMAP (adipocyte plasma membrane associated protein)
- CDKN2A (cyclin dependent kinase inhibitor 2A)
- CLCA2 (chloride channel accessory 2)
- HLA-DMA (major histocompatibility complex, class II, DM alpha)
- NFIL3 (nuclear factor, interleukin 3 regulated)
- FBXO38 (F-box protein 38)
- DCTN1 (dynactin subunit 1)
- SLC25A46 (solute carrier family 25 member 46)
- CRB1 (crumbs cell polarity complex component 1)
- LINC01565 (long independently transcribed non-coding RNA 1565)
